Organism: Homo sapiens
Source: Enrichr library LINCS L1000 Chem Pert
Set type: genes differentially expressed after treatment with a drug or compound
Resource: https://clue.io/

Up-regulated or higher (63):
- AASS (aminoadipate-semialdehyde synthase)
- ACO2 (aconitase 2)
- ADH5 (alcohol dehydrogenase 5 (class III), chi polypeptide)
- ADRA2A (adrenoceptor alpha 2A)
- AGK (acylglycerol kinase)
- AMZ2 (archaelysin family metallopeptidase 2)
- ANXA2P1 (annexin A2 pseudogene 1)
- APOB (apolipoprotein B)
- ATP11A (ATPase phospholipid transporting 11A)
- ATP2C1 (ATPase secretory pathway Ca2+ transporting 1)
- AURKA (aurora kinase A)
- BCR (BCR activator of RhoGEF and GTPase)
- BLK (BLK proto-oncogene, Src family tyrosine kinase)
- BNC2 (basonuclin zinc finger protein 2)
- CACNG4 (calcium voltage-gated channel auxiliary subunit gamma 4)
- CACNG5 (calcium voltage-gated channel auxiliary subunit gamma 5)
- CCL25 (C-C motif chemokine ligand 25)
- CCNA2 (cyclin A2)
- CDC40 (cell division cycle 40)
- CDHR1 (cadherin related family member 1)
- CENPC (centromere protein C)
- CERS4 (ceramide synthase 4)
- CGGBP1 (CGG triplet repeat binding protein 1)
- COQ8A (coenzyme Q8A)
- CORO1A (coronin 1A)
- CPN2 (carboxypeptidase N subunit 2)
- CRBN (cereblon)
- DGCR11 (DiGeorge syndrome critical region gene 11)
- DICER1 (dicer 1, ribonuclease III)
- DMAC2 (distal membrane arm assembly component 2)
- DPYSL3 (dihydropyrimidinase like 3)
- EML3 (EMAP like 3)
- EPB41L2 (erythrocyte membrane protein band 4.1 like 2)
- ERAP1 (endoplasmic reticulum aminopeptidase 1)
- ERLIN1 (ER lipid raft associated 1)
- ESR1 (estrogen receptor 1)
- FBXL12 (F-box and leucine rich repeat protein 12)
- FOXC2 (forkhead box C2)
- GPR22 (G protein-coupled receptor 22)
- GRN (granulin precursor)
- HEMK1 (HemK methyltransferase 1, mitochondrial release factors N(5)-glutamine)
- HNF4G (hepatocyte nuclear factor 4 gamma)
- HOMER2 (homer scaffold protein 2)
- HSP90B1 (heat shock protein 90 beta family member 1)
- HSPH1 (heat shock protein family H (Hsp110) member 1)
- IGSF9B (immunoglobulin superfamily member 9B)
- JPT2 (Jupiter microtubule associated homolog 2)
- KIRREL1 (kirre like nephrin family adhesion molecule 1)
- LAP3 (leucine aminopeptidase 3)
- LOXL1 (lysyl oxidase like 1)
- MELK (maternal embryonic leucine zipper kinase)
- PHGDH (phosphoglycerate dehydrogenase)
- PKP3 (plakophilin 3)
- PTK2B (protein tyrosine kinase 2 beta)
- SH3BP5 (SH3 domain binding protein 5)
- SORBS3 (sorbin and SH3 domain containing 3)
- SYK (spleen associated tyrosine kinase)
- SYNGR3 (synaptogyrin 3)
- TRAPPC3 (trafficking protein particle complex subunit 3)
- USP14 (ubiquitin specific peptidase 14)
- UTP14A (UTP14A small subunit processome component)
- UTP25 (UTP25 small subunit processome component)
- ZNF586 (zinc finger protein 586)

Down-regulated or lower (42):
- NPY4R (neuropeptide Y receptor Y4)
- RPA1 (replication protein A1)
- NUBP2 (NUBP iron-sulfur cluster assembly factor 2, cytosolic)
- KRT31 (keratin 31)
- RREB1 (ras responsive element binding protein 1)
- ATP9A (ATPase phospholipid transporting 9A)
- CYLC1 (cylicin 1)
- NRTN (neurturin)
- RGS5 (regulator of G protein signaling 5)
- NPEPL1 (aminopeptidase like 1)
- NSUN7 (NOP2/Sun RNA methyltransferase family member 7)
- IGFALS (insulin like growth factor binding protein acid labile subunit)
- GNG12 (G protein subunit gamma 12)
- ANK2 (ankyrin 2)
- RPL18 (ribosomal protein L18)
- SHTN1 (shootin 1)
- EDA2R (ectodysplasin A2 receptor)
- ALOX5AP (arachidonate 5-lipoxygenase activating protein)
- CLCNKB (chloride voltage-gated channel Kb)
- ATP2A3 (ATPase sarcoplasmic/endoplasmic reticulum Ca2+ transporting 3)
- GABRA6 (gamma-aminobutyric acid type A receptor subunit alpha6)
- CACNA1I (calcium voltage-gated channel subunit alpha1 I)
- KLK13 (kallikrein related peptidase 13)
- HTR3A (5-hydroxytryptamine receptor 3A)
- NRSN2 (neurensin 2)
- CASP10 (caspase 10)
- ZZEF1 (zinc finger ZZ-type and EF-hand domain containing 1)
- ZSCAN16 (zinc finger and SCAN domain containing 16)
- PDLIM1 (PDZ and LIM domain 1)
- ZNF274 (zinc finger protein 274)
- TLE6 (TLE family member 6, subcortical maternal complex member)
- DLEC1 (DLEC1 cilia and flagella associated protein)
- MTCL1 (microtubule crosslinking factor 1)
- L1CAM (L1 cell adhesion molecule)
- ZSCAN12 (zinc finger and SCAN domain containing 12)
- KIAA0509
- XK (X-linked Kx blood group antigen, Kell and VPS13A binding protein)
- DNAJB1 (DnaJ heat shock protein family (Hsp40) member B1)
- ZYX (zyxin)
- IPO7 (importin 7)
- REEP4 (receptor accessory protein 4)
- P2RY2 (purinergic receptor P2Y2)

Gene set: CPC014 HEPG2 6H-BRD-A77467113-10.0
